Gene set: MC1568
Species: Homo sapiens
Database: Enrichr library LINCS L1000 Chem Pert Consensus Sigs
Set type: genes differentially expressed after treatment with a drug or compound
Resource: https://maayanlab.cloud/sigcom-lincs/#/Download

Up-regulated or higher (246):
LSM4, CFI, ANK2, CXCL14, WNT5B, UCHL1, PNMA2, STUB1, CHD7, S100A9, PI3, RPP40, EYA2, RNASET2, SRSF7, RBM34, HAS2, MXRA5, ATF3, ADD3, COL6A1, SERPINI1, BMP2, PSMC3IP, PMEL,
QPRT, TMEM47, CENPU, GPM6B, CXCL1, SRPRB, SLC2A4RG, S100B, FTO, CPVL, GPM6A, PDZK1IP1, CDC45, CRNN, GAL, CBFB, PFKL, RFC5, PROS1, IER3IP1, UQCRH, TENT5C, MDC1, NQO2, GLDC,
RCAN1, ARHGEF6, TMEM45A, COX7B, KRT10, CYBA, MLC1, CHL1, ECM1, ID4, BHLHE41, BCAT1, TUBB4B, TACC3, TIMP4, ZBTB18, TMEM255A, CRYAB, PLP1, KRT1, EFNB2, PAICS, AMACR, COL9A2, ALDH5A1,
HAT1, SRPX, COPS7A, ECHS1, CST7, GMDS, MLF1, CLC, FBXO11, FAM107A, GALNT3, GATM, DACH1, SKP1, RAD51, PRPF4, COL9A3, DOK5, DHDDS, CYCS, CBR3, FBLN5, FABP7, MBP, METRN,
GNAS, NRN1, GINS2, NOLC1, S100P, SELPLG, SORL1, MCUR1, MRPL3, RRAGD, MIS18A, DHFR, CACNA1A, SPATS2L, AKIRIN1, SLC75A1, DNMT3B, FUS, CRISP3, PROM1, THBS4, CHI3L1, BUD23, UBE2E3, QKI,
CXCL8, AP1S2, TUBB3, FOXG1, SLURP1, EXOSC8, NMB, TXNL4A, PDIA3, FAM162A, SPINK5, MYCL, PMP2, ZWILCH, TSPO, SPRY2, ATF5, CDC14B, PLK1, TRIB2, MAL, PTPRZ1, QDPR, SERPINE2, FAR2,
FMO2, BPHL, CAPN3, SSR1, SPON1, ANP32E, LTF, SLC19A1, MRPS10, SLPI, TYR, SCG5, FGFR3, PTGS2, EDNRB, NME5, TFDP1, IGLL1, S100A8, PIPOX, TCN1, AMDHD2, NUP93, LAPTM4B, ATP6V1G1,
SIX1, CDH6, SETD6, IRX5, PEBP1, RFC2, AK4, RGS1, S100A7, MNS1, LEF1, FAH, LCN2, BLM, KDELR3, ITM2A, C1QTNF3, SRPX2, FAIM, GFAP, YWHAZ, LYPD1, KLF2, CEACAM6, ADGRA3,
IL2RG, ABCC4, NME4, TNFAIP6, HMGN5, MFAP3L, CDH2, HOXC10, TUBB2A, ERAP2, CXCL5, TENT5A, BBOX1, RRS1, AGT, CRIP2, FABP5, NREP, SPARC, ICAM3, CNIH3, ANP32B, GGCT, FKBP10, PLAT,
HIP1, USP46, DCT, COL6A2, PGGHG, SRM, COL1A2, PLBD1, CHEK1, TYRP1, LOX, HSDL2, TIPIN, POLE2, ZIC1, PTX3, AUTS2, ELANE, KDM3A, FCN1, TUBB2B

Down-regulated or lower (242):
ABHD3, ADAMDEC1, ADIRF, ADM, AKR1C1, AKR1C3, ALCAM, AMIGO2, ANPEP, ANXA4, AOX1, ARG2, ARID4B, ARNT2, ATP1B1, ATP9A, BAD, BLVRA, BLVRB, BTG1, C1QA, C3, CA2, CAMSAP2, CAV1,
CCDC92, CCNG2, CD163, CD40, CD55, CDC42EP3, CDC42EP4, CDH13, CDKN1A, CDKN2A, CEMIP, CES1, CHGB, CHST15, CLDN7, CLDND1, COL4A5, CPOX, CTSB, CXCL10, CYP1B1, DDX3X, DEFA5, DEPP1, DMAC2L,
DMBT1, DNAJA3, DPYD, DRAM1, DSE, DST, DUSP5, EEF1A2, EFNA1, EFR3A, EIF1AY, EIF1B, EIF2S3, ENPP2, ENTPD4, EPS8, ETNK1, ETS2, EXT1, F13A1, FABP4, FADS3, FGFR2, FILIP1L, FKBP4,
FOXO1, FSD1, FTH1, FXYD3, GABRE, GABRP, GADD45A, GBP2, GDF15, GJA1, GLRX, GMPR2, GPRC5A, GRIA2, GRK5, GSTA1, HGSNAT, HHEX, HNMT, HSD17B6, HSPA4, IFI27, IFI6, IGFBP6, IL32,
IRF8, IRF9, IRS1, ISG15, ISG20, KCNK3, KDM5D, KDR, KRT14, KRT15, KRT18, KRT19, KRT23, KRT7, KRT8, KRT81, LAP3, LDOC1, LGALS4, LMO3, LMOD1, LRP10, LUC7L3, LY6E, MAGEA3,
MAN2A1, MAOA, MBNL2, MBOAT7, MED13, MEST, MFAP5, MKNK1, MKNK2, MME, MMP11, MMP2, MPZL2, MS4A1, MSMB, MT1E, MT1G, MTUS1, MX1, MXRA7, MYBPC1, MYL2, NEK7, NIT1, NNMT,
NRP1, NT5E, NUPR1, ORC1, OSBPL10, OSR2, PAX5, PCK1, PCLO, PCP4, PDGFC, PEG3, PIK3CA, PLA2G4A, PLAC8, PLCL1, PQBP1, PRSS8, PSG5, PTGIS, PTPRE, PTPRK, PTPRM, RBM5, REV3L,
RFTN1, RGCC, RGS13, RIN2, RPS4Y1, RRAS2, RTN1, RTN2, RUBCNL, SCAND1, SCGB1D2, SCGB2A1, SCPEP1, SDC4, SEC14L1, SECTM1, SELENOP, SERPINA1, SEZ6L2, SGK1, SGMS1, SHC1, SIK1, SLC16A1, SLC25A6,
SLC31A2, SLC38A1, SLC38A2, SNAP23, SNAP25, SNX13, SOCS1, SQSTM1, STAG3, STAP1, STAR, SYT1, TBC1D9, TBK1, TENT4A, TES, TESK1, TFAP2C, TFPI, TGFB1I1, TGFBI, TGM2, TIMM9, TIMP1, TIPARP,
TMEM35A, TMEM43, TNFRSF10B, TPD52L1, TPST2, TRIM22, TRIM8, TXNL4B, TXNRD1, VEGFC, VSNL1, WASHC4, WBP1L, WDR13, WDR45, ZNF395, ZNF804A
